Organism: Homo sapiens
Source: Enrichr library LINCS L1000 Chem Pert Consensus Sigs
Set type: genes differentially expressed after treatment with a drug or compound
Resource: https://maayanlab.cloud/sigcom-lincs/#/Download

Up-regulated or higher (246):
ABAT, ACAA2, ACKR3, ADAMTS3, ADAMTS5, ADD3, AEBP1, AGR2, AGRN, AGT, AHSP, ALDH7A1, AMT, ANXA6, AOC1, ARMCX1, ARMCX2, ARPP21, ATF5, ATP5F1D, ATXN1, BCAM, BCAS3, BCHE, BDH2,
C3, CA12, CACNA2D2, CALB1, CBLB, CCL5, CCR2, CDC20, CDK19, CDKN1B, CDKN1C, CFB, CHL1, CHMP4A, COL10A1, COL16A1, COL4A5, COL4A6, COL5A2, COL9A2, COMP, CRIP1, CRISPLD2, CSAD, CST3,
CTSL, CX3CR1, CXCL10, CXCL12, CXCL14, CXCL5, CXCL6, CYBA, CYP1B1, DAPK1, DEPTOR, DGLUCY, DNAJC12, DPP4, DYNC2LI1, EML3, ENPP2, EPHB2, ERBB2, ESR1, EVC, FAM149A, FAP, FAXDC2, FBXO21,
FGL2, FMOD, FRZB, FZD10, GAA, GAMT, GAS1, GATA3, GBP2, GCH1, GLI2, GOLGA8H, GPRASP1, GRB14, GREB1, GSTA4, GULP1, GZMB, HAS1, HMG20B, HNMT, HSD11B2, HSPA2, ID4, IFIT1,
IFITM1, IFITM2, IGFBP3, IGFBP4, IL11RA, IL1R1, IL32, IL6, INHBA, ISG15, ISYNA1, ITGB7, JUP, KCNE4, KCNJ15, KCNK12, KIT, KLHL21, KLK11, LAMB1, LAMP5, LEFTY1, LEPR, LGALS1, LGALS3BP,
LGR4, LMCD1, LPCAT1, LRRC17, LTBP3, LXN, MACROD1, MAGED1, MAGED2, MAST4, MKNK2, MLPH, MMP3, MN1, MPPED2, MT1F, MUC16, MUC5B, MYCL, MYH10, MZT2A, NDRG1, NEFH, NID2, NKG7,
NOTCH2NLA, NRXN2, OARD1, OASL, OLFM4, OXA1L, PAK6, PAN2, PDE10A, PDE1A, PDE4A, PDGFD, PDGFRA, PDZK1IP1, PDZRN3, PENK, PITPNC1, PKP4, PLAAT4, PLAT, PLCB1, PLK1, PLLP, PPIB, PRDX2,
PROM1, PTCH1, PTGER2, PYCARD, QPRT, RARRES2, RBM47, RHOBTB3, ROBO1, RPA3, SALL1, SCAND1, SCNN1A, SCUBE2, SELENBP1, SEMA4C, SERPINA1, SERPINF1, SERPINI1, SFRP1, SFRP4, SIGIRR, SLC14A1, SLC27A2, SLC2A10,
SLC2A3, SLC39A6, SMARCA1, SOBP, SOCS1, SOD2, SOX17, SPON1, SST, STAT1, STON1, STUB1, SULF1, TAP1, TCEA2, TCIM, TFF1, TFF3, TIMM22, TJP2, TLE1, TLK2, TMEM176A, TMEM176B, TNFAIP6,
TNFSF10, TNIP1, TOP2A, TPBG, TRIM22, TSC22D3, TSPYL4, TXNDC9, TXNIP, UGT2B17, UMOD, VCAM1, VCAN, VPREB1, WASL, WFDC2, XPO7, ZC3H12A, ZC3HAV1, ZNF423, ZNF83

Down-regulated or lower (242):
A2M, ABCG1, ABHD3, ABHD6, ACKR1, ACYP1, ADAM9, ADAT1, ADH1B, ADIPOQ, ADM, AHSA1, AKAP12, AKR1B10, ALOX15B, ALOX5, ANXA1, ARHGAP29, ASNS, ASPH, ATF3, ATP6V1D, BDNF, BEX1, BHLHE41,
BIK, CADM1, CAV1, CAV2, CBR3, CD44, CD52, CD59, CD82, CD84, CD9, CD99, CDC25A, CDC6, CDCA4, CENPU, CES1, CHEK1, CHIC2, CHN1, CHPT1, CLDN4, CNN3, COMT, CORO1C,
COTL1, CPM, CSTA, CTNND1, CXADR, CYB5A, CYP4B1, DAB2, DDAH1, DDX3Y, DEFA4, DHDDS, DHRS2, DKK1, DNAJC9, DNMT1, DRC9, EAPP, EFNB2, EIF1AY, ELMO1, EMP1, EPHA2, ERAP2, EREG,
EXO1, FABP4, FABP5, FABP7, FAR2, FAS, FCER1A, FDX1, FGF13, FOSL1, FXYD3, G6PD, GAL, GATC, GCLM, GGA1, GLIPR1, GLTP, GNG11, GPNMB, GPRC5A, GRB7, HDHD5, HLA-DQA1, HMOX1,
HOMER3, HPCAL1, HPSE, HS3ST2, IGF2BP3, ITGA6, ITGAE, ITPR1, JAG1, JMJD6, KCNG1, KCTD5, KDM3A, KDM5D, KLF6, KRT13, KRT5, KRT6A, LAPTM5, LHFPL6, LIMA1, LMNA, LSM1, LYVE1, MAB21L1,
MAFF, MAOA, MCAM, MCM10, MCOLN1, MCTP1, MCUR1, MGLL, MMP19, MPC2, MREG, MRPS16, MS4A3, MTCL1, NDUFA6, NDUFS4, NEDD4, NRN1, NUP85, OAT, OSBPL11, PARP2, PCLO, PDGFA, PDP1,
PEA15, PERP, PIGG, PLA2G15, PLIN1, PLPP2, POLR2K, PPL, PRKAR2B, RAB11FIP1, RAB7A, RAD51AP1, RANBP1, RASA4, RASGRP3, RBM3, RBM48, RBX1, RDX, RFC2, RFC3, RFC4, RGCC, RIPK4, RNASE1,
RND3, RPS17, RPS4Y1, RUBCNL, S100A2, S100A8, S100P, SAMM50, SC5D, SCD, SEL1L3, SERPINB5, SFN, SFTPA2, SFTPB, SFTPC, SFTPD, SHTN1, SLBP, SLC16A1, SLC1A3, SLC7A11, SMS, SMURF2, SNAP29,
SPINK5, SPRR3, SRPX, STOM, SYBU, TACC1, TAGLN2, TARP, TCEAL9, TEX30, TFAP2C, TFRC, TGFA, TIMM23, TM4SF4, TM6SF1, TMEM158, TNFRSF12A, TPD52, TPRKB, TPST2, TRIM16, TRIM9, TRIP13, TSC22D2,
TSPAN7, TSPO, TUBB2A, TUFT1, TXN, TXNRD1, UBA6, UFD1, VSIG4, VWF, WSB2, YBX3, YIPF5, YWHAH, ZBTB18, ZDHHC6, ZNF430

Gene list: SA-90030
